Set: BRD-A16694057_BADGE_VCAP_24.0_h_10.0_um
Species: Homo sapiens
Database: Harmonizome dataset LINCS L1000 CMAP Signatures of Differentially Expressed Genes for Small Molecules
Set type: small molecule perturbation
Association: gene-small molecule associations by differential expression of gene following small molecule perturbation
Measurement: gene expression by L1000 assay

Increased expression (5):
TENT5A, CD24, PDZK1, E2F2, AKR1C2

Decreased expression (8):
- 1060P11.3
- ADGRF5 (adhesion G protein-coupled receptor F5)
- APBB2 (amyloid beta precursor protein binding family B member 2)
- CD14 (CD14 molecule)
- CD93 (CD93 molecule)
- EIF5A (eukaryotic translation initiation factor 5A)
- IGL (immunoglobulin lambda locus)
- LPAR6 (lysophosphatidic acid receptor 6)
